# KIFBP

Organism: Homo sapiens
Source: Harmonizome dataset CM4AI KOLF21J CRISPRi Gene Perturbation Atlas
Set type: gene perturbation
Association: gene-gene perturbation associations by differential expression of gene A following perturbation of gene B
Measurement: gene expression by RNA-seq

kinesin family binding protein (NCBI Entrez Gene Database, 26128)

Increased expression (192):
CD22, IZUMO3, IGFL3, TXNDC8, EPPIN, PCDHB1, HGD, GJB1, GABRA6, FBXL8, GPR55, CHRD, TNFRSF19, TMIE, RAB44, P2RY6, ENPP6, FAM167A, ZNF503, SPINT3, ARSF, SLC39A12, RTP4, STEAP4, FAM9C,
SLC10A5, KRTAP5-2, METTL21C, RBP4, PRDM16, S100A5, ANKRD34A, ADGB, HAS1, OR2AJ1, SLC28A3, LOC124905976, LGI1, S100A1, GOLGA6L4, ANXA13, H2BC3, MPIG6B, CLXN, PLAAT4, SLURP2, SQOR, HBG1, LTB4R2, CFAP206,
MEIOSIN, SPMIP9, HSFX3, FAM240A, CIMAP1B, H2BK1, H4C15, H4C14, H3-7, ADGRG7, RSPH4A, ARMS2, SPDYC, PRR18, SH3TC2, TLR1, GOLGA7B, CXCL16, CYP3A4, MTMR11, BLNK, NEURL3, MIOX, HSPA6, SELL,
MAP6D1, FAM228A, ROPN1, LRRC70, SPMAP2L, BRDT, TBC1D26, CGB7, MAPK11, PRPH, ITLN1, SUN3, GPR150, CHRNA6, CFAP61, AMER3, CMPK2, NPAS4, BMX, TAF7L, ERICH3, PMP2, GRIN1, GBA3, KRT14,
CH25H, TSPAN32, CLDN34, SYNE3, AGR2, WFDC1, NIPAL4, GCM2, SCNN1B, GRAP2, FOXG1, AOC1, GOLGA8N, NKAPL, CACNG3, GOLGA8M, ICAM4, ICAM2, CFB, GPD1, AREG, PSD2, CEACAM21, VMO1, SLCO1C1,
PSMA8, CTSW, SOSTDC1, MSLN, LHX5, TTC36, GREM1, CXorf58, SMPD1, MMP13, FCAR, LRRIQ4, HDAC10, AIMP2, CLDN14, SHISAL2A, PFAS, FAM219A, NCKIPSD, HAUS2, TMEM121B, EPX, SMG6, DNER, TSPAN2,
KIF13A, ZBTB7A, PAF1, GCLM, MYBPHL, MYH13, KCNA7, MKS1, ABCA13, MLIP, SPATA31H1, KIF19, CFAP100, JSRP1, SPSB3, WDR45, PRPSAP1, CALM2, CRYZ, CBX6, WNT9A, ATP2B3, ZNF302, STC1, MFSD6L,
AGO3, DLGAP5, SEC62, PPL, TNFAIP1, ZNF589, DPF2, UGT8, CCDC136, EPHA4, CFAP97, RPL10A, RASGRP4, CNDP1, UQCC2, KLHL28, APPL1

Decreased expression (98):
NICN1, ZNF350, ANKRD42-DT, ZNF546, OSTN, LOC122526780, CSMD3, AADACL3, KCTD4, ADAM20, UTS2, GJB5, FRK, CYP2C19, MYZAP, NLRP6, MBLAC1, TNNI1, BSND, ALOX15, PIGZ, SHE, MMP21, GDA, MEOX2,
THPO, PLA2G5, ZNF575, C11orf16, LY6L, POU2AF1, AMN, CHCT1, TCEA3, PCDHGA9, CDH17, KRT86, LDLRAD2, SMYD1, MGP, KCNF1, ANGPT4, ZNF723, TBC1D1, EWSR1, SMIM10L2A, THBS2, ZC3H14, SPRYD4, SLC44A2,
PIK3C2B, ZNF326, SPIDR, SLC30A6, ELN, EIF4E2, TSEN2, DNAAF5, KIFBP, FGFR3, STRBP, NIPA1, SEPHS2, PELI1, INHBE, KCNE3, PHLDB3, LMNB2, CHD5, IGSF22, GEMIN7, C1orf146, ALK, DIDO1, MAP3K20,
TRPC6, HDAC4, SMCR8, GP1BA, FGF8, SLC47A2, SSUH2, GHDC, WDR82, NUDT11, RNF215, ASAP3, ALG13, GLI2, GTF2IRD2B, USP38, SYNRG, WEE1, DENND5A, USP46, BRPF1, DDI2, ABL2
